Meiosis Amphiregulin Lh Oocyte-Transcriptome GSE139665 1
Mus musculus, Enrichr library RNAseq Automatic GEO Signatures Mouse

Study: GSE139665
Set type: genes differentially expressed between conditions of a GEO RNA-seq study

Up-regulated or higher (250):
3300002I08Rik, 4930470P17Rik, 4930522L14Rik, Aak1, Abcb1a, Ache, Acte1, Adcy7, Akap8l, Amdhd1, Aqp4, Arsk, Asah2, Asxl2, Atp1a3, Atp1b2, Atp6v1g2, AW146154, B3gnt2, Bltp1, Ca11, Ca14, Ca2, Calb1, Cap2,
Ccdc66, Cd209c, Cdr1, Ceacam2, Chst1, Clasp2, Clp1, Clu, Cpm, Cpne7, Cst3, Cttnbp2, Ddx6, Dennd10, Dgkb, Dnajb9, Dnajc5g, Dsc3, Dyrk4, Eml5, Endog, Eno2, Enpp3, Extl2, Fabp2,
Faim2, Fam120a, Fam186a, Fan1, Gabra1, Gabrb1, Ggh, Gja5, Gm10033, Gm10134, Gm10231, GM10271, Gm10600, GM10717, GM10718, GM10721, GM10800, GM10801, Gm11225, Gm12633, Gm14401, Gm15085, Gm15091, Gm15387, GM21738,
GM21897, Gm21940, Gm27013, Gm37102, Gm38706, Gm4204, Gm42420, Gm42669, Gm42927, Gm44133, Gm44150, Gm44525, Gm44715, Gm45038, Gm4924, Gm5141, Gm5581, Gm7361, Gm9806, Gphr, Gpr37, Grik1, H2az1, Herpud1, HIST1H2AP,
Hivep2, Hmgn2, Hormad1, I830077J02Rik, Iars2, Ift88, Igkc, Il12rb2, Impact, Inpp4b, Jade1, Jchain, Jmjd8, Elk3, Kcnip4, Kcnk2, Kcnma1, Kdelr1, Kif18a, Klhdc7a, Klhl6, Kpna2rt, Lbr, Ldhc, Lifr,
Lipo4, Lrch4, Lrrc39, Luzp4, Man2a1, Man2c1, Mansc1, Maob, Gck, Mast3, Mga, Mib1, Mon1a, Mreg, Mrpl23-ps1, mt-Nd4l, Mt2, Myot, Nanp, Nap1l4, Nap1l5, Ncoa7, Ndufs5, Nek10, Net1,
Nlrp5, Nmrk1, Nup62cl, Obox3-ps1, Omg, Id3, Or2y7, Ostm1, Ott, Ovol1, Pacs1, Pam16l, Pcmtd2, Pfkp, Phlda1, Pla2r1, Plcg2, Pls1, Plxdc2, Pm20d1, Ppp1ccb, Ppp1r16b, Prkar1b, Prkce, Prkcq,
Prmt2ip, Psg17, Ptprn, Pycr1, Rad21l, Radx, Ralgapa1, Rasgrf1, Rasgrp1, Rev3l, Rfxap, Rgs5, Rnf123, Rpl27-ps3, Sack1b, Samd9l, Sart1, Selenos, Serpinb1a, Sfi1, Sfxn3, Skor1, Slc16a7, Slc1a2, Slc27a1,
Slc35b2, Slco1a4, Slfn9, Smg1, Snap25, Snx30, Sox5, Stxbp3, Sv2a, Sv2b, Syp, Syt13, Taf4b, Tank, Tc2n, Tex15, Thoc2, Tktl1, Tlcd4, Tlr3, Tm6sf1, Tmem132c, Tmem179, Tmem37, Tmem87a,
Tmx3, Trim17, Ttll7, Uggt1, Vcl, Vps13a, Xrn1, Zfp217, Zfp397, Zfp407, Zfp442, Zfp658, Zfp691, Zfp708, Zfp709, Zfp735, Zfp783, Zfp813-ps, Zfp867, Zfp936, Zfp951, Zfp955a, Zfp978, Zfp982, Zfp997

Down-regulated or lower (250):
2210409E12Rik, 2410004B18Rik, 6430548M08Rik, Aagab, Abhd6, AC124606.2, Adh1, Ahcy, Ak2, Akip1, Alppl2, Alyref, Amotl2, Apoo-ps, Arhgap1, Arhgap8, Arhgef39, Asic5, Aspscr1, Ass1, Atpaf2, B3glct, B4galt2, Basp1, Bex3,
Bhmt, Blvrb, Bmyc, Bnip3l-ps, Btf3-ps1, C130073F10Rik, C1qtnf12, Ca3, Calcoco2, Calhm4, Ccl11, Ccl3, Ccl4, Ccz1, Cd14, Cd63, Cdc5l, Cdca4, Cdh2, Cdh4, Cfap58, Cgn, Chid1, Ciapin1, Cldn4,
Cmas, Coxfa4l3, Crxos, Ctnna2, Cttn, Cyb561d2, Cyp51, Derl3, Dkkl1, Dnajc9, Dus4l, Dusp1, Ebf2, Egr1, Ehd1, Elavl3, Ell, Elovl2, Entpd6, Epcam, Evc, F2, Fabp3, Fam151a, Fam174b,
Fasn, Fbxo25, Fcsk, Fkbp4, Flacc1, Folr1, Fos, Fosb, Gdf3, Ggnbp1, Gimap5, Gja1, Gm10259, Gm10693, Gm11853, Gm12783, Gm13394, Gm14046, Gm16103, Gm16443, Gm20474, Gm21596, Gm28925, Gm4353, Gm5764,
Gm5798, Gm5835, Gm8486, Gm8728, Gm9800, Gtf2a1l, Gsr, H1f0, H2ac1, H2ac18, H2bc12, H60c, Hdac4, Hes6, Hmgb1-ps4, Hmgb3, Hsdl1, Hspa14, Ier2, Ier3, Ifitm3, Igf2bp1, Iqce, Itga5, Jun,
Junb, Kctd13, Kctd5, Klf7, Krt18, Krt8, Lamtor1, Lars2, Lca5l, Lgals1, Lhb, Lsm12, Lyrm4, Macroh2a2, Marcksl1, Matn1, Meak7, Med20, Med22, Mkrn1, Mmp2, Mn1, Mras, Mrpl37, Msantd5f1,
Nanog, Nanos2, Nck2, Nek4, Nme6, Nr2c2ap, Nsg2, Nsmce4a, Nt5c, Nudt16l1, Oaz2, Or8h11-ps1, Osm, Pabpn1l, Pate4, Pbx3, Pcdha11, Pdrg1, Pex11a, Pfn1, Pgap2, Pgls, Pou5f1, Ppp2r1a, Pramel6,
Pramel7, Prdm16, Psmb4, Ptbp1, Tep1, Ptma, Rab11b, Rab29, Rabggtb, Rbm42, Rcan1, Reg3g, Rell1, Rexo4, Rgs1, Rnf133, Zfp36, Rpl3-ps1, Rps2-ps13, Rraga, Rrp1, Samd4b, Sarm1, Sertad3, Sfn,
Sgcd, Sgta, Slc25a26, Slc25a4, Slc31a2, Slc52a2, Smdt1, Smim30, Snx1, Snx8, Socs3, Socs7, Spata21, Spint2, Sqstm1, Stbd1, Syn3, Tagln2, Tceal9, Terb2, Tesc, Tex21, Timd2, Timm22, Tnf,
Tnk2, Tpm3-rs7, Tpm4, Trappc9, Trav13d-3, Trim43a, Trmt44, Trp53i11, Tsc22d1, Ttc5, Tuba1a, Tymp, Ubald1, Ubxn1, Unc119b, Utf1, Vangl2, Vma22, Vnn1, Wdr90, Wsb2, Xrcc3, Zdbf2, Zfand2a, Zfp428
